Organism: Homo sapiens
Source: Enrichr library LINCS L1000 Chem Pert
Set type: genes differentially expressed after treatment with a drug or compound
Resource: https://clue.io/

Up-regulated or higher (59):
- ABCC4 (ATP binding cassette subfamily C member 4 (PEL blood group))
- ABCC6 (ATP binding cassette subfamily C member 6)
- ABI2 (abl interactor 2)
- ACKR4 (atypical chemokine receptor 4)
- ADAM18 (ADAM metallopeptidase domain 18)
- AGO2 (argonaute RISC catalytic component 2)
- ALDH18A1 (aldehyde dehydrogenase 18 family member A1)
- ANXA11 (annexin A11)
- AP2S1 (adaptor related protein complex 2 subunit sigma 1)
- APOOL (apolipoprotein O like)
- ARID5B (AT-rich interaction domain 5B)
- ARL6IP1 (ARL6 interacting reticulophagy regulator 1)
- ATP11A (ATPase phospholipid transporting 11A)
- ATXN10 (ataxin 10)
- B4GALT4 (beta-1,4-galactosyltransferase 4)
- BCR (BCR activator of RhoGEF and GTPase)
- BSPRY (B-box and SPRY domain containing)
- CDC20 (cell division cycle 20)
- CEP72 (centrosomal protein 72)
- CERS4 (ceramide synthase 4)
- CIB2 (calcium and integrin binding family member 2)
- CLDN7 (claudin 7)
- CTDSP1 (CTD small phosphatase 1)
- DCUN1D4 (defective in cullin neddylation 1 domain containing 4)
- DHRS7 (dehydrogenase/reductase 7)
- DICER1 (dicer 1, ribonuclease III)
- EIF1AX (eukaryotic translation initiation factor 1A X-linked)
- EIF4E (eukaryotic translation initiation factor 4E)
- EMC7 (ER membrane protein complex subunit 7)
- EPB41L3 (erythrocyte membrane protein band 4.1 like 3)
- EPM2A (EPM2A glucan phosphatase, laforin)
- FBXL12 (F-box and leucine rich repeat protein 12)
- FN1 (fibronectin 1)
- FZD3 (frizzled class receptor 3)
- G3BP1 (G3BP stress granule assembly factor 1)
- G6PC2 (glucose-6-phosphatase catalytic subunit 2)
- GTF2H2B (general transcription factor IIH subunit 2B (pseudogene))
- HNF4G (hepatocyte nuclear factor 4 gamma)
- HNRNPA3 (heterogeneous nuclear ribonucleoprotein A3)
- HSP90B1 (heat shock protein 90 beta family member 1)
- HSPH1 (heat shock protein family H (Hsp110) member 1)
- IGHM (immunoglobulin heavy constant mu)
- JUN (Jun proto-oncogene, AP-1 transcription factor subunit)
- MAP2K2 (mitogen-activated protein kinase kinase 2)
- MEIS3P1 (Meis homeobox 3 pseudogene 1)
- MELK (maternal embryonic leucine zipper kinase)
- MTMR7 (myotubularin related protein 7)
- NBR1 (NBR1 autophagy cargo receptor)
- NCR3 (natural cytotoxicity triggering receptor 3)
- NTRK2 (neurotrophic receptor tyrosine kinase 2)
- PHGDH (phosphoglycerate dehydrogenase)
- PHKB (phosphorylase kinase regulatory subunit beta)
- POLR1C (RNA polymerase I and III subunit C)
- RAP1GAP (RAP1 GTPase activating protein)
- SYK (spleen associated tyrosine kinase)
- TRIM13 (tripartite motif containing 13)
- UBE2C (ubiquitin conjugating enzyme E2 C)
- ZNF132 (zinc finger protein 132)
- ZNF586 (zinc finger protein 586)

Down-regulated or lower (51):
- ACAA2 (acetyl-CoA acyltransferase 2)
- ADAM17 (ADAM metallopeptidase domain 17)
- ALOX5AP (arachidonate 5-lipoxygenase activating protein)
- AOAH (acyloxyacyl hydrolase)
- AP3S2 (adaptor related protein complex 3 subunit sigma 2)
- ARFIP2 (ARF interacting protein 2)
- ARL4C (ARF like GTPase 4C)
- ASPN (asporin)
- BRD4 (bromodomain containing 4)
- CACNB2 (calcium voltage-gated channel auxiliary subunit beta 2)
- CAPG (capping actin protein, gelsolin like)
- CDK19 (cyclin dependent kinase 19)
- CEP97 (centrosomal protein 97)
- CLEC1B (C-type lectin domain family 1 member B)
- COPB2 (coat protein complex I subunit beta 2)
- COPZ1 (coat protein complex I subunit zeta 1)
- CPNE6 (copine 6)
- CRY2 (cryptochrome circadian regulator 2)
- CTSD (cathepsin D)
- DCPS (decapping enzyme, scavenger)
- DNM1L (dynamin 1L)
- DUSP4 (dual specificity phosphatase 4)
- ENDOU (endonuclease, poly(U) specific)
- GSTZ1 (glutathione S-transferase zeta 1)
- IDH2 (isocitrate dehydrogenase (NADP(+)) 2)
- INPP1 (inositol polyphosphate-1-phosphatase)
- KDELR2 (KDEL endoplasmic reticulum protein retention receptor 2)
- KIF14 (kinesin family member 14)
- MLEC (malectin)
- MPP3 (MAGUK p55 scaffold protein 3)
- NAV2 (neuron navigator 2)
- NPEPL1 (aminopeptidase like 1)
- NPHS1 (NPHS1 adhesion molecule, nephrin)
- NPHS2 (NPHS2 stomatin family member, podocin)
- PEX11A (peroxisomal biogenesis factor 11 alpha)
- PPP1R14B (protein phosphatase 1 regulatory inhibitor subunit 14B)
- PPP2R5D (protein phosphatase 2 regulatory subunit B'delta)
- PRKACA (protein kinase cAMP-activated catalytic subunit alpha)
- PRX (periaxin)
- RECK (reversion inducing cysteine rich protein with kazal motifs)
- REEP4 (receptor accessory protein 4)
- RPA1 (replication protein A1)
- RPA3 (replication protein A3)
- RREB1 (ras responsive element binding protein 1)
- SMNDC1 (survival motor neuron domain containing 1)
- TALDO1 (transaldolase 1)
- TANC2 (tetratricopeptide repeat, ankyrin repeat and coiled-coil containing 2)
- TCP11L1 (t-complex 11 like 1)
- TSPAN3 (tetraspanin 3)
- TSPAN4 (tetraspanin 4)
- VCAN (versican)

Set: CPC002 HCC515 6H-puromycin hydrochloride-10.0
